# GABRB3 knockdown 96h HEPG2

Organism: Homo sapiens
Source: Enrichr library L1000 Kinase and GPCR Perturbations
Set type: genes differentially expressed after knockdown, knockout, mutation or overexpression of the named gene
Resource: https://clue.io/

Up-regulated or higher (300):
TAPT1, TDRD12, AIDA, EVL, ZNF506, EIF4G3, TTK, N4BP3, ZNF334, FAM215A, HCK, KIF17, IFNGR1, HSD3B2, P4HTM, ATG5, ZC3H3, BSPRY, OPLAH, ATG16L1, CCZ1B, ACOT11, IL9R, ICE2, PSKH1,
SOX2, OR7C1, TRAPPC6A, JHY, NPAP1, CYSLTR2, CDK19, NKX3-2, ZNF287, CCKBR, CAMSAP1, ITGAM, CDH12, ZNF768, KIF2A, TMEM238L, E4F1, TRAPPC9, PBXIP1, QRICH1, NUSAP1, SIVA1, CDS2, SLC35E1, MARCHF2,
MC5R, FGF22, PLEKHO2, PRLR, RPH3A, MCF2, LAIR1, H1-5, LRRC2, PDE6B, ZNF219, KATNBL1, ERC1, CINP, FGF2, FAM149B1, HCG4B, ODR4, SMAD5-AS1, PRKAB2, RPRM, TONSL, PCDHGA8, MYO7A, EPHA5,
DNM3, EXOG, BNC1, AAMDC, SNX11, NLGN4X, EPB41L5, SCN5A, OR1G1, IMPG2, LPCAT4, PLA2G4A, SESN1, ZNF277, PAX9, HYDIN, NHLH2, ABL2, DNAJB6, PRDM16, RGS3, ZNF292, GPR45, NUDT2, ZFAND6,
SPAG8, GTF3C4, ACSM1, SMC3, CYP39A1, TBXT, SUGP1, SRY, MAGEA11, FAIM, MAGIX, TCF20, PLD1, WASF1, MAU2, HS2ST1, STATH, ATP8B3, ONECUT1, IFNA1, GPR50, OR3A1, UNKL, PACC1, CRAT,
DGKA, NSG1, ASMT, GPR137, LOC100129361, CYP11A1, OR3A2, CDH13, LBX1, SIGLEC1, MAP3K2, SPATA7, CRTC3, KIF25, RORB, CD33, CDKL1, FUT2, ADAM5, SCN2A, MAPK8IP3, WT1-AS, PPARA, CD80, ZMYM4,
DOP1B, NCR1, ADORA3, ZNF695, KLF8, THG1L, GNL1, LMOD1, ALDH7A1, AKT2, CPT2, GPR75, PRMT8, PACS2, KDM5A, SPTB, FLJ11292, KCNK13, OR1A2, MEAK7, P2RX2, SLC25A44, ZNF257, RIOK2, OR10H1,
CYP2E1, ZNF302, TMCO6, NOX3, TGM4, PDE12, MAGEA4, ETFDH, RASAL2, ANP32A-IT1, RP2, RCHY1, CACNB2, PTPN14, TPD52L1, ECI1, VENTX, POGZ, RBM17, NAXD, GNG10, MAPK8, IFT27, PRO2964, RBMS2,
LY6G6E, CPA2, DNAJB5, FABP6, TRIB3, SCN8A, SMG7, EPB41, SLC25A30, ARHGAP26, RNF208, PID1, TACR1, CIITA, MAGEL2, TEX28, NPY2R, CHMP3, MBNL1, USP8, HR44, LOC100287483, SLC14A2, MT3, KAT5,
MCPH1, EEA1, ZNF345, DRD2, CROCCP3, PITPNM3, ZNF235, ACKR5, ZNF480, MAGI2, EFHD2, REG3A, GJB5, TCEAL2, CHRND, GSTM1, CHAC1, PRRC2B, CRYBG2, KIF13A, PRDM9, FOXN3-AS2, L3MBTL1, ST20, HCRTR2,
GNB1L, KATNIP, STK17B, CA11, DNAJC28, DBP, RPL23AP7, SMC4, SH2D3C, NPVF, RNF17, TAS2R16, ZMYM1, DUX4L8, PLCH1, PCYT1B, TRIM15, SPATA31C2, LOC100505870, POU4F3, USP21, CST5, CERS4, THOC6, XAF1,
TAF7, ANKRD34C, CNOT4, ATG12, KIAA1654, PTTG3P, SCARF1, HSPB3, APTX, KAT7, TECTA, FTO, LOC400084, RNASE1, MKNK1, CPQ, ITGAX, INHA, CTAG2, CDK5RAP3, ZNF667, GALNT3, FBXO41, DSG3, DCTN4

Down-regulated or lower (300):
TUFM, PPM1G, MAP7D1, TEX13A, WDCP, HERC2P3, CFAP70, RBM25, MPC2, FAM234B, PRKCD, URB2, TRAF4, ACAD10, FOXJ3, MMP27, CLCN6, ARHGEF5, RNF32, RBP3, L1TD1, STYXL1, NDUFB11, OR12D2, TNC,
BOP1, MTNR1B, PAFAH1B2, EIF3H, URM1, ASTE1, ARK2N, LOC282997, COASY, PFKFB2, MS4A5, HOXD9, TOP3A, ST3GAL5, SDC1, TUBA1A, PSMA1, KRT8P12, SLC25A15, GPT, GTPBP2, SMG5, NFYA, ZC2HC1A, ZNF142,
ELAC2, CAMK2G, POLR2K, FAAP100, POMT2, POLR3F, DUS1L, SYMPK, RCN2, MNMIP1, CASKIN2, SPON2, CSK, TRAPPC12, FOXJ1, BTBD18, ACE2, PHKG2, SLTM, ROBO4, MT1H, DNAH3, PDE4DIP, TUBG2, ALLC,
CREBZF, PTCH1, RDH14, ART1, UBE3C, MAP2K6, PPP2R3C, TMEM50A, WNT8B, MUS81, NPTX2, SH3BP1, FOXN2, SMG6, ETV7, ZNF460, SPN, EMC7, PGAM2, ATP6V0E2, SLC35F6, PRODH2, GPR35, MRPL2, WDR46,
WRNIP1, CD2BP2, SLC38A12, TEAD4, ANKZF1, DHX16, COX17, CAT, MPL, CBX5, TICAM1, MLXIP, SH2D2A, SPHK2, ERP29, RPL27A, ZPR1, AKAP3, MTERF4, KRT23, SLC9D1, RANBP6, KLF12, LEPROTL1, SYCP1,
NUP85, GFPT1, ATP6V1G2, MAP6D1, SLC38A1, RARA, CHCHD2, MPV17, GPX4, APEX1, CEBPB, UGT2B28, RPS14P3, LEMD3, CHMP7, CYP26B1, LMO1, OR1F2P, TGFBI, SERPINA1, GDF15, RNF121, GPR39, TMEM80, GK2,
SRSF7, CTSC, RBM15, KRT18, CLCN2, CRK, WDR55, NADK, GALNT11, SCNN1G, RHCE, MGLL, SLC38A2, RECQL5, SAP30L-AS1, SKAP2, N4BP2L2, ZBTB32, TRIM9, A2M, ANK1, CEP57, PRAF2, POM121L9P, HFE,
SHMT1, ANKLE2, SGTA, CYP4F2, MEGF9, TMEM94, CADM4, ING1, DLG1, EML3, ZMYND8, RASA1, TBC1D29P, ZFAND1, AAMP, ATF6B, NFU1, STAT2, PEX11A, NKX2-8, SND1-IT1, PHKA1, GRAMD4, AGAP1, KDSR,
ATXN7L1, GREB1L, TMBIM4, ABCF3, KRI1, GPKOW, TRIM33, EPHA3, RHOBTB2, SSR4, ZNF3, NPC2, PSMB5, ACSBG2, UQCRH, ERCC1, TIMP1, RITA1, ITGB1BP1, PSMB4, PPP1R13L, ACSL6, CENPE, GNAT2, ECE1,
FAM153A, DNAH9, MTIF2, VPS51, B3GAT3, PES1, MCM3AP, FAM174C, PCBP4, ZNF211, MTMR2, MEAF6, MED31, CTNNBIP1, JADE2, TLX1, CCT5, GRK4, CYP4F12, SHPK, ENTPD2, SRPX, LEFTY2, VPS11, ERGIC3,
CAD, MAPK1IP1L, STMN1, FN3KRP, FBXO24, SIDT2, PCDH1, CT55, C3, RPLP0, ELL, RCAN3, ADAM9, FMO1, TLE3, CEMIP2, TSPAN3, ASPA, TCF3, IGLV1-40, OAZ3, NIPA2, MRM1, CDC25A, JRK,
UBAP1, ZDHHC24, TET3, PFKL, GOLGA7, MAP4K4, PSMA7, POLQ, DPP4, NSUN5P2, CHRNA6, DPH2, PRPF3, CYP2B6, BACE2, ZNF544, ZFAND3, ACTR6, SNAPC3, LINC01711, FZR1, OLIG2, TSG101, LMTK2, WDR74
